# SARS-CoV MA15_Day2-PFU-10^4_None_GSE33266

Organism: Homo sapiens
Source: Harmonizome dataset GEO Signatures of Differentially Expressed Genes for Viral Infections
Set type: virus perturbation
Association: gene-virus associations by differential expression of gene following viral infection
Measurement: gene expression by microarray

Increased expression (300):
HACL2 ZNF615 NUP205 DNAJC6 NCAN CST7 WT1 CRYBG3 STK11IP TAF1C VPS33A MMP8 GGPS1 SOAT2 FRS2 NCOA5 GPR180 RCBTB1 CDV3 CBFB CXCL17 TBR1 MAFF HAMP RSAD2
DCST1 NPTX2 DENND6B NSG2 JPH3 PDP2 CYP26B1 BST2 GPM6B UTP4 CHCHD2 ANKFY1 TRPM1 SERPINB2 CPN1 SMYD2 PUF60 CITED4 MLLT11 TM4SF1 APOO PI4KA HEPH ST6GAL2 SHTN1
VPS36 PSTPIP1 SH2D2A INSL6 RPL3L MYCBP IFT54 GRID2 CRK SPRR3 SGMS1 SEPTIN4 PREPL LRP2BP DLGAP1 PPIE ZNF496 ACAA1 ZNF18 TST CNNM1 CFAP36 GFRA3 RPA1 MRPL33
OCRL SLITRK3 POLD1 ADA2 UGT1A8 CTSA IPMK SSX2 AFF4 NRDE2 CAMSAP1 DEF6 BRIP1 CCDC125 PDIA5 TMEM60 CCL20 ANAPC13 KIF5A APLN MRPS11 FSAF1 SLC29A2 NR1D1 CHRNA3
RABGEF1 INAVA GPATCH2L CA5B IMPG2 BDH1 PGLYRP1 MT1H AUP1 HIP1R PTPRZ1 LAP3 HLA-DRB3 BTK SLC40A1 NPM3 SGCB ZNF70 VAMP4 FAM131C POLE3 ENC1 TNRC18 PAQR7 CPLANE2
TMEM39A CD163L1 WNT3A TRIAP1 TTTY3 BCAT1 TMEM44 TNFRSF1B DNAJC19 CASP3 C2orf72 UBE2A CKAP4 IFIT1 SLC29A4 FBF1 TMEM140 SURF4 RPL35 SLC38A2 LRRTM4 SERTAD1 G6PC3 C1QBP EDEM1
SMCHD1 PUS3 MRPS25 COL25A1 RPS3 STXBP2 ATP5PF YKT6 ATF2 ANKS3 ABCA4 PATL1 ATP5F1A MED18 SLC66A1LP TOX2 NFU1 PRDX2 CR1L KCNN2 MTRFR ARL6 LGMN ZNF880 KLC2
PPA1 CLASP1 ITPA PSMA6 ELMO1 AP2A1 LEPR SLFN12L RAPGEF5 SPATA13 TCN1 PLAAT1 PROM2 ALX4 LOC100129831 LHX2 ARFIP2 OSBPL11 LAMA4 GALE KCNH2 FAM117A WARS1 AR CCDC187
LPAR3 ZNF714 DKFZP547J0410 SNHG1 CBY1 ACO1 METTL14 TRNT1 BPI CDK5R2 ENTPD1 GSE1 RBMS2 CNIH3 RPS28 MED30 PGAM5 CTDSP1 KLF7 SMC5 CLASRP PLOD3 CD80 FAM199X LOC401320
UROS ATP10B RPUSD2 PILRA MTA3 SHC3 CTXN2 GDPD5 ADGRL2 UBL4A AHNAK RBMS1 SOD2 LOC339803 OR7E47P MRPL15 PDE12 RFLNA RASSF7 NUDCD2 FYRD1 MFGE8 SLC41A3 FCGR2B UBE2S
CREB3 ZMIZ2 ACY3 TLNRD1 THUMPD2 PKP4 DALRD3 KRT38 PARG APAF1 OR5I1 RPL9 RPS29 FBXO8 FAP GP1BA PTGER4 SLC25A3 RANBP1 TEX10 GALNT9 GLRA4 SAMD8 SLC16A13 ITGB5
SNAI3 CCDC81 CCDC25 APOD CHPF SETD1A ZBTB32 PASK NUDT15 UTP11 RWDD1 BTN2A2 CCT8 DTX2 SLURP1 TRAF3 CCN2 TAFA5 CAPN9 CSNK1A1 NEFL ADORA3 ARHGAP35 MYH2 ACOD1

Decreased expression (300):
NKX6-2, LOC100132790, ENTPD6, REX1BD, KLF13, PCDHGC4, PIANP, SEMA6C, RREB1, VRK3, AOAH, ZC3H13, FAM181B, FIZ1, RRN3P3, TRIM38, AQP11, SRSF12, MYO1B, SMS, DGLUCY, TLL1, LRRC26, NPAS1, DDB2,
TXNDC15, LCOR, KRTAP1-5, BHLHE22, ST8SIA6, TSTD1, SLC9D1, RTL9, SH3GL2, CIC, IFIH1, F11R, AURKA, ABHD14B, THRA, NSUN7, LOC100653086, ANGPTL6, IGSF23, ARHGEF17, CRPPA, SPATA16, CERK, TMEM91, OXNAD1,
PLTP, S100A2, GAB3, ICAM1, KIF26A, PTPRM, NR1I2, FRZB, EPB41L4A, SS18L2, PCF11, FHIP2B, CLP1, SYNDIG1, ACSM2B, PFN1, CHCHD6, GLRB, SEPHS2, NDNF, MARCHF5, HCAR3, SEMA6B, SCMH1, KLHL21,
MORN2, RALGDS, WDR46, ZNF593, OR7A5, ASGR2, MYO1E, OR7C2, URGCP, CRABP2, TDRD12, PIK3CD, PCLO, MRPL13, UNC119B, SNAPC2, MAP3K2, KIAA0040, SDCCAG8, ERICH1, DDX31, SERPINB3, ASZ1, SPACA3, UQCRHL,
CIB4, CCKBR, TYSND1, TMEM250, DOK2, RPS27A, TMEM59, EIF4A1, DNMT3L, PANK2, REL, ERLIN1, SLC38A11, RHOB, USP16, NUP107, NT5C2, PTPRO, SMN1, TFIP11, P3H2, GPR155, C4orf17, TP53TG5, FUCA1,
NUDT16L1, EXD2, MST1R, GEMIN8, ZSWIM2, HSF4, TMEM71, SIPA1, GAMT, LOC100129361, TGM3, RBPJ, BUD31, VANGL1, OIT3, HSDL1, PTPN23, DLEU2, RYR1, DRC9, AP1G2, NCMAP, SYCN, RPE65, AZGP1,
TMEM191B, CRLF3, TADA3, HOXB6, POM121L9P, RNASEK, TBC1D19, ATP12A, S100B, MUC6, OR5M10, DMTF1, GSG1, EIF5AL1, EMILIN2, HMGN5, CDH26, AMDHD2, PPARG, SH2B1, GLT6D1, CIRSR, NPBWR2, OTOG, MPP7,
DIXDC1, CDK17, VHL, CXorf38, FAM193A, RPLP2, TEX56P, TSG101, SAMD14, TRNAU1AP, METAP1D, CASP14, EIF3I, RIDA, CLMN, OPALIN, CAPZA2, YIPF5, SLC46A3, EWSR1, DPAGT1, RAMP3, RAX, ZNF211, AOC3,
RSU1, STARD8, COQ3, IL17RC, LAPTM4B, PKDREJ, ERP27, LIN7A, HSP90AB3P, TMEM51, GTSF1, RBL2, OR51B6, SKP1, CHAD, RAB34, BMPR1B, MLIP, GTF2IRD2, LOC400620, ESM1, RRM1, OR10G7, HSPA6, TUSC2,
SLC25A16, CYP2J2, PNISR, CDC45, C1GALT1C1, PTMA, DNASE2, SLC35F3, NMBR, SNRNP35, CHORDC1, DHDH, DNAH5, MND1, FLJ22184, HCRT, SLC1A7, TAF4B, POLH, ZNF354B, ZNF143, VDAC2, KANSL3, PER1, SMG7-AS1,
PSPC1, ZFP36L1, IQCC, GALNS, TAB1, PIPOX, TFB1M, OXSM, CYP4F11, TREX1, RPP38, FEZF2, SLCO1B3, NXF1, STAC3, GOLGA1, PPIF, THNSL2, POPDC2, COL3A1, HBG1, PCDHB8, RTL8B, ATP5F1C, ZNF485,
COMMD10, KCTD5, CLECL1, ETFBKMT, APH1B, ZNF426, AAAS, DBN1, TTC24, PLXNB2, CA5A, BAALC, ERCC6, SNX3, RAB26, UBE2NL, EFHD2, CMAS, GALNT13, CDC50A, NKX6-1, FTH1, BAD, CFAP141, NEDD4

Study: GSE33266
Link: http://www.ncbi.nlm.nih.gov/geo/query/acc.cgi?acc=GSE33266
